MCF7 MOCETINOSTAT 1ΜM 24H
Homo sapiens, Enrichr library Sciplex Drug Perturbation Signatures 2025

Set type: genes differentially expressed after treatment with a drug or compound
Resource: https://jaspar.elixir.no/

Up-regulated or higher (499):
NOTCH2, TPST1, CPA6, UBTD1, NCOA3, EXOC6B, LAPTM4A, SIPA1L2, CORO2A, PIGS, RNF103-CHMP3, KLHL5, UTP23, PLEKHH2, CYTH1, CDT1, PTPN11, SATB2, ISG15, RNF24, ISG20, FYN, CERS4, UBE2E2, FLNA,
CALM2, UBL4A, ZBTB20, ACOXL, PPP2R2A, S100A10, ZFAND3, SAMD12, ATP2B4, HS6ST2, NMNAT2, RHPN2, CRIM1, RNFT2, STK10, JAK1, NEK1, MOSMO, RUNX1, ABLIM1, UBL3, ZNF704, NCAPD2, STK39, PRKCA,
NEDD9, CCDC88A, SLC35F6, ELF3, IFIT3, SOAT1, JAZF1, SLC22A23, GREB1L, MTPN, ANKH, TIMP3, ENAH, MAPK10, KRT8, MAGED1, ATP2C2, SAMHD1, LTBP4, RIGI, HADHB, RNF223, PANK3, ATOX1, KMT5A,
FXR1, COL26A1, ST6GALNAC2, SZRD1, CYP24A1, LNX1, ZFYVE1, HSPA5, RIOK2, TMTC1, ZNF706, VEZF1, RAPH1, RBM47, FAXDC2, ITGA2, CDKL5, PEAK1, PRXL2A, MBNL3, TMSB10, METAP2, SLC1A5, KRT18, MARCKS,
TACC2, TCF7L2, ROBO2, SPG11, MXD1, FN1, GNG7, SOX4, SCPEP1, TPD52, MAL2, MCF2L2, IGFBP5, CAVIN1, SNX2, COBLL1, BMP7, FILIP1L, PAPOLA, ADGRV1, NBPF19, TUBA1A, XPNPEP3, RAB29, TSC22D2,
PPP1R12B, MGLL, TNIK, HNRNPR, CALM3, CLMN, TNFAIP8, PALM, SYK, PALLD, AAK1, YWHAG, NIBAN2, SFPQ, CCNYL1, SLMAP, SLC2A6, PADI3, TAF7, CEACAM5, SKI, RGS17, NPC1, DOK7, MAML2,
CLIP2, CUEDC1, AKAP13, PRICKLE2, ACSL3, CCNB1, DCLK1, HSPB1, IMMP2L, LURAP1L, ZBTB46, METAP1, MDK, SPDL1, RBM28, COPB2, CEP112, IGF2BP2, MUSK, RAB3B, TNFRSF11B, ANKRD11, KMT2C, KIF5B, CTNNA3,
ZNF800, SGPL1, GALNT3, PGM2L1, SHTN1, MRC2, HNRNPDL, SERPINA3, PRUNE1, PRPF40A, FOCAD, PELP1, MICAL1, NME7, FERMT2, FHIT, PUM1, WDR44, PTPRJ, SH3PXD2B, ACTG1, CACNA1C, PLOD2, ANXA4, ZNF710,
HIP1, PRR14L, TBC1D32, ZNRF2, SLC2A14, NEDD4, KCND3, PTPRK, LMTK3, CACNB4, KRT13, DCBLD2, C5AR2, ELOVL7, FOXN3, SOBP, PACS1, DNAH14, IDH2, ARHGAP12, TRAF3, SYT17, COX7C, DOCK4, TXNRD1,
CADPS2, SMAD3, RIMS2, CYTH3, KIF5C, UBB, NR6A1, ZNF444, RPS24, TBC1D1, PKN1, NCOA4, ZBTB10, B4GALT1, SLC44A2, EGLN3, MRI1, GPR157, BAIAP2L1, RERE, TMEM135, BASP1, MECOM, HLA-A, TTC28,
PPP1R9A, MLXIP, BCAM, SEMA3B, ANP32B, SLC4A7, PLS1, POTEF, FNDC3B, RREB1, PLEKHA6, SPTSSA, KIAA1217, CHCHD10, UTRN, CEMIP2, PDCD11, SCD5, NHS, SETD3, DENND2C, HLTF, SLC7A5, ATP11A, AQP3,
KRT10, TSPAN14, PPP2CB, TOR1AIP2, PURB, ELL2, TBL1XR1, SRSF6, GTF2IRD1, TOM1L2, TENT4B, LAD1, RORA, GPRC5A, EIF2AK2, PXDN, FOSL2, TSPAN1, LYPLAL1, STK17A, KDM5B, PSD3, AUTS2, SELENOT, MYO6,
MEAK7, GSR, DYNC1I2, RETSAT, TGFB2, KRT19, SRPK1, AFAP1, ZNF451, ABCA12, DENND5A, SMG1, ALPK1, FTH1, FBXL2, PTPN13, LYPD6B, ARHGAP10, TOX2, SLC16A2, KCNMA1, NBPF14, L1CAM, CA4, RGS3,
KMT2E, FAM241A, ADAMTS6, ABCC1, SLC9A7, CCDC83, WDR47, TEX14, DSCAM, TSPAN5, NCEH1, DDIT4, DAAM1, DDX5, RAB31, RAPGEF2, B4GALT5, SNRNP70, KCNJ14, NELL2, EIF5B, TANC1, MDGA2, USP3, RNF19A,
TDRKH, EPHA4, MAP1B, XYLT1, PIK3R3, SPTLC2, BCAS1, FOXP2, CAMK1D, SP100, PMP22, DOCK5, HSDL2, EZH2, DST, ENDOD1, ZBTB25, ID3, NES, NCKAP1, NTPCR, ZKSCAN1, ARID5B, UBE2H, ADSS2,
HIP1R, MYO5A, BACE2, KRT80, CPNE4, CAPZB, STXBP1, IER3, KTN1, SFXN1, TOB1, DFFA, SLC4A10, RNF149, UBAP1, ZNF148, THEM4, ARHGEF7, WSB1, EZH1, ZNF235, H3-3B, LITAF, POLD2, ADGRL1,
DSG2, MAP3K13, SPTBN1, FLT3, SCD, BRWD3, JPT1, PSME4, CD24, USP48, MEGF9, SLC25A5, HELZ2, RAB8B, SETD5, PRKG1, CDPF1, EFHD1, ERRFI1, ZFYVE21, AK3, UST, MYO9A, PPM1E, PRKCH,
LPIN1, BCL7C, THOC2, AFF1, ZNF217, LMNA, ITGAV, TRIM2, FBXW11, DIAPH2, CYP1B1, SACS, FBXO21, KIF13B, TSPAN15, AKT3, NBPF26, PI4KA, ZNFX1, ITGA5, LIMA1, UBA3, AFDN, TTC6, TC2N,
STAT1, SULF1, GALNT11, PDLIM5, TP63, TBCE, ATG5, ENPP1, NAV1, FGF13, PHF21A, SPTBN2, KYNU, EYA2, UNK, SLC11A2, ADCY5, SNX27, MPG, NCOA7, TANC2, SAMD9, RAP1GAP2, PHLDB2, DEGS1,
BBS9, MIDN, ATP1B1, RAPGEF5, ITCH, HIF1A, BMERB1, ASCC3, FASTKD4, APOO, PIGK, CD109, MAN1A1, PFKP, PLD3, XKR6, CACNA1D, LGALS3BP, SLC37A3, ABCC3, MGP, APBB2, CNOT12, SPIRE2

Down-regulated or lower (499):
ABAT, ABHD2, ACAP2, ACBD6, ACTN4, ADAMTS19, ADCY1, ADNP, AGAP1, AGO2, AGO3, AGR2, AHCYL2, AK1, AKAP9, ALCAM, ALMS1, AMBRA1, ANK3, ANKRD17, ANKRD28, ANO10, AP1M2, AP2M1, APOD,
APP, APPBP2, APRT, ARB2A, ARFGEF1, ARID2, ARSG, ASH1L, ATAD2, ATP1A4, ATP6V0E1, ATP9A, ATXN7L1, AVL9, BAG3, BAZ1A, BAZ2B, BCAS3, BICDL1, BIRC6, BMPR2, BPTF, BRCA1, BRI3BP, BRIP1,
BSG, CACNG4, CADM1, CALCR, CAMKMT, CAMSAP2, CAPN7, CAPNS1, CASP8AP2, CBL, CCDC170, CCDC47, CCND1, CCNI, CD151, CELSR1, CENPP, CEP350, CERS6, CHCHD3, CHD1, CHD6, CHD9, CLSTN2, CLTB,
CNKSR3, CNOT2, COG4, COG5, COMMD1, COMMD10, COP1, COPE, COQ10B, CORO1B, COX8A, CREBBP, CRIP2, CSDE1, CST3, CTCF, CTNND2, CTSA, CTSD, CYB561, CYRIB, DCAF7, DCDC2, DCPH1, DDB2,
DDX46, DENND1A, DENND1B, DENR, DGKH, DIAPH1, DIDO1, DIP2B, DIP2C, DLG1, DNAJB6, DNM2, DNMBP, DNPEP, DOCK1, DPP3, DSTN, DTNA, EEA1, EEF1A1, EHBP1, EIF4B, EIF4G1, ELAPOR1, ELP2,
EMP2, ENO1, EP300, EP400, EPB41L5, EPN2, EPRS1, ERBB3, ESR1, ESRP1, ESYT2, EVL, EXOC4, EXT1, FAF1, FANCA, FANCI, FAU, FBP1, FBXL17, FBXL20, FBXO42, FNBP4, FOXJ3, FOXP1,
FREM2, FUT8, FXYD3, FYCO1, GAN, GAPDH, GATA3, GATAD2B, GFRA1, GLG1, GMDS, GNAQ, GNAS, GNPDA1, GNS, GOLGB1, GPATCH2, GPC6, GPHN, GPR107, GRB2, GREB1, GRHL2, GSK3B, GTF2I,
GTF3C2, HDGF, HECTD1, HECW2, HELZ, HERC1, HM13, HMGB1, HMGN1, HNRNPA2B1, HNRNPAB, HNRNPC, HNRNPF, HNRNPUL1, HS6ST3, HSPD1, HUWE1, IGF1R, ILF3, INPP4B, IQANK1, IQGAP1, ITGB4, ITPRID2, IVD,
JARID2, JMJD1C, KAT6B, KDM2A, KDM4C, KMT5B, KNTC1, KPNB1, LARGE1, LARP1, LARP4B, LDLRAD4, LLGL2, LMBR1, LMX1B, LOC112694756, LONP2, LONRF2, LPCAT1, LRBA, LRCH3, LRP10, LRP1B, LRP8, LRPAP1,
LSM14A, MACF1, MACROD2, MALRD1, MAN2A1, MAP4K3, MAU2, MB21D2, MBNL1, MBTPS1, MCCC2, MCM3AP, MCM4, MED13, MKI67, MLEC, MLLT10, MLPH, MROH1, MRPL13, MTCL2, MTR, MYO5C, MYOF, NAALADL2,
NBEAL1, NCOA1, NCOA2, NCOA6, NECAB1, NECTIN2, NEK7, NELFCD, NEO1, NFATC2IP, NHERF1, NHP2, NHSL1, NOS1AP, NPAS3, NPDC1, NPM1, NR2F2, NRCAM, NRIP1, NRP1, NSD1, NSD2, NSMCE2, NT5C2,
NUCKS1, NUFIP2, NUP210, NUP98, P4HB, PA2G4, PAN3, PARD3B, PARD6B, PATJ, PBX3, PCDH7, PDE8A, PDZRN3, PFN1, PGR, PHACTR2, PHIP, PIEZO1, PIK3R1, PITPNC1, PKM, PKN2, PKP4, PLCB1,
PLEKHA5, PLXDC2, PMEPA1, PPDPF, PPM1D, PPP1CA, PPP3CA, PRKRIP1, PROC, PRPF3, PRPF8, PRR12, PRRC2C, PSMA7, PSMD5, PSMD6, PTBP3, PTGES2, PTGES3, PTPRA, PTPRG, PTTG1IP, QSER1, RAB22A, RABEP1,
RABGAP1L, RACK1, RALGAPA1, RALGPS2, RALY, RANBP17, RBL1, RBM25, RC3H1, REPS1, REST, REV3L, RFWD3, RHBDD2, RMND1, RNASE3, RNASEK, RNF115, RNF213, RNGTT, RPL10A, RPL13A, RPL15, RPL18, RPL29,
RPL30, RPL32, RPL4, RPL7A, RPL8, RPLP0, RPLP1, RPRD2, RPS11, RPS14, RPS16, RPS17, RPS19, RPS2, RPS23, RPS29, RPS3, RPS4X, RPS7, RSF1, RTF2, S100A11, SACK1B, SCAF8, SCCPDH,
SCUBE2, SDK1, SEC11A, SEMA3C, SENP6, SEPTIN9, SERF2, SERPINA2, SET, SETDB1, SFXN2, SGCG, SGMS1, SH3BP5, SHANK2, SHISA9, SIDT1, SIL1, SIPA1L1, SIPA1L3, SLC12A2, SLC24A3, SLC25A1, SLC25A2, SLC39A6,
SLC6A4, SLC7A2, SMC4, SMCHD1, SMURF1, SMYD3, SNX29, SOS1, SPIDR, SQLE, SRGAP1, SRRM2, SRSF4, SSR4, STAG2, STARD13, STC2, STRBP, STRN3, SUGP2, SULF2, SUMF1, SYAP1, SYNE2, TAF1,
TAF15, TAPBP, TBC1D5, TBC1D9, TCERG1, TCF12, TCF20, TENM3, TET2, TET3, TFF1, THEM6, THSD4, TLK1, TMCC1, TMED10, TMEM150C, TMEM164, TMEM245, TMEM64, TMOD3, TMPRSS4, TMTC2, TNPO3, TNRC18,
TNRC6C, TP53, TPD52L1, TPI1, TRAP1, TRAPPC9, TRIM28, TRIM33, TRIM37, TRIO, TRPM7, TSEN54, TTC3, TUBA1B, TUBD1, TUFM, UBE2D2, UBE4B, UBR5, UBTF, UGDH, USP32, USP34, VAV3, VCP,
VGLL4, VPS13B, VPS13D, VPS53, VPS72, WDHD1, WDR45, WIPF1, WWC1, WWOX, WWP1, WWP2, XBP1, XPO1, XPO4, XRCC6, YWHAB, YWHAZ, ZC3H13, ZCCHC7, ZHX2, ZNF609, ZRANB3, ZZEF1
